Set: Ketamine-30 mg/kg in Saline-Rat-Heart-3d
Species: Rattus norvegicus
Database: Enrichr library DrugMatrix
Set type: genes differentially expressed in rat or human cells and tissues after a compound
Resource: https://ntp.niehs.nih.gov/drugmatrix/

Up-regulated or higher (266):
Abcb6, Abi3bp, Abra, Acadl, Ackr3, Acly, Acp6, Acta1, Acta2, Actn2, Adamts1, Adora3, Auh, Agpat1, Akr1a1, Akr1b1, Akt1, Akt2, Alas1, Alpk3, Ankmy2, Ankrd10, Aoc3, Araf, Arl8b,
Atf3, Atp1b1, Bag3, Banf1, Bhlhe40, Bnip3l, Bsg, Btbd1, Btg2, C10h17orf58, Canx, Cav1, Ccdc126, Ccdc47, Ccl2, Ccn2, Ccn3, Cd63, Cdc42, Cdc5l, Cdkn1a, Cebpd, Chchd3, Cisd1, Clp1,
Clu, Cnn1, Coa5, Col14a1, Col4a5, Copa, Cops4, Cox10, Cpeb4, Csrp1, Csrp3, Cul3, Cxcl1, Cxxc5, Dcn, Ddc, Ddi2, Ddx1, Ddx50, Degs1, Dennd2b, Depp1, Derl1, Dlc1, Dot1l,
Dram2, Dsp, Dusp5, Dusp8, Efr3a, Egr1, Egr2, Ehd4, Eif2s3, Eif5b-ps1, Eln, Emc10, Enc1, Fasn, Fbh1, Fbxw11, Fgl2, Fhl1, Flna, Fos, Fundc1, Gars1, Gem, Gfpt2, Gja1,
Golga4, Gpat4, Gpx3, Grn, Hdac5, Hectd1, Hmga2, Hmgn1, Hmgn3, Hprt1, Hrc, Hspa8, Hspb6, Ifrd1, Igfbp5, Ing4, Irf2bpl, Itga8, Jun, Junb, Kank1, Kansl2, Kars1, Kat2b, Kcna2,
Kcnt1, Kgd4, Klc1, Klf4, Klf6, Kmt2b, Laptm4b, Ldb3, Lhfpl6, Lix1l, Lman2l, Lmcd1, LOC100125365, Ltbp4, Marchf6, Mdh1, Mfap5, Mgat3, Mmp2, Mpc1, Mrfap1, Mrps18b, Mrps9, Myadm, Mybpc3,
Myh11, Myh9, Mylk3, Ncln, Ndel1, Ndufa5, Ndufb8, Nedd4, Neurl2, Nexn, Nfib, Cbfb, Nipsnap1, Nlgn2, Nnt, Nrbp2, Obscn, Pan3, Pdcl3, Pdlim3, Per1, Phlda1, Pkig, Pkp2, Pla2g5,
Plat, Pmp22, Pnpla2, Ppp1cb, Ppp2r5c, Prpf6, Prr14l, Psma1, Psmc2, Pttg1ip, Rbm10, Rbm18, Rbpms, Reck, Rere, RGD1561181, RGD1564906, Rgs2, Rheb, Rhot1, Rmnd5a, Rnf10, Rpl23, Rps20, Rrad,
Rraga, RT1-Da, Rtl8a, Rxrg, Scmh1, Sds, Selenop, Serbp1, Sert1, Sertad1, Sf3b2, Sh2b1, Sik1, Slc25a4, Slc35f5, Sln, Smad5, Smpd1, Snip1, Snx3, Src, Stat3, Sytl2, Tacr1, Taf4,
Tagln, Tigar, Tjp1, Tle5, Tmed7, Tmem134, Tmem38a, Tmem65, Tnfrsf12a, Tnni3k, Tns1, Tob2, Tomm22, Tpm2, Tpm4, Tpt1, Trim63, Triobp, Tsen34, Tspan12, Tspan3, Tubb4b, Txnip, Ube2b, Ube2g2,
Ube2z, Ucp1, Usp2, Vdac3, Vegfa, Vmp1, Wbp2, Wls, Xirp1, Ybx3, Ywhah, Zeb1, Zfand6, Zfp330, Zfp36, Zfp36l1

Down-regulated or lower (334):
Acads, Sod1, Mrps23, Bzw1, Mrpl21, Stmn1, Rpl29, Rab5if, Eef1b2, Sptbn1, Mrps5, Zc3h15-ps3, Pdss2, Ehd1, Ttc19, Pofut2, Decr1, Gstp1, Ubqln4, Oxr1, Pln, Fth1, Selenoh, Pgk1, C1h19orf12,
Atp5mc3, Bfar, Hmgb1, Ccnd2, Bola1, Coq3, Amfr, Coq7, Krcc1, Sbk1, Rab11a, Ndrg4, Iqsec2, Fh, Ppif, Cpt2, Rpsa, Pgp, Nrep, Guk1, Rela, Ibsp, Atp5f1c, Ndufb5, Ak3,
Id3, Rpl39, Suclg1, Uqcrc2, Phb2, Acat1, Folr1, Ndfip1, Mrpl15, Psmb4, Dus1l, Ybx1, Nptn, Prdx2, Tagln2, Sar1b, Pdk1, Pole4, Ndufaf8, Psmb3, Cox8b, Hdip1, Prph, Psme1, Slc48a1,
Trappc2l, Atp6v0e2, Arid2, Rras2, Prps1, Pmm2, Nme2, Mrpl18, Mlycd, Mrps18a, Bola3, Trpc4ap, Tmem82, Mgp, Atp5mc2, Ciao2b, Ndufa3, Cox7b, Cox6a2, Eci3, Lgals1, Pdia3, Sod2, Cryab, Mrps24,
Nit1, Etfb, Rps11, Tmem11, Tbca, Hopx, Gnb1, Plcg1, Pabir1, Acadvl, Eef1g, Mrpl11, Trap1, Jtb, Psma4, Vegfb, Cox7a2l, Fabp4, Pkdcc, Rps3a, Mlip, Wdr83os, LOC690109, Ndufb7, Bag1,
Smap2, Ppa1, Atp5pb, Bpnt1, Lamb1, Mrpl27, Bzw2, Lamtor4, Lamp1, Mrps16, Popdc1, Amhr2, Cycs, Lsp1, Urod, Txn1, Acot13, Timm17a, Tcf4, Mrpl4, Tmem50b, Uqcc2, Mrpl3, LOC685548, Ldhb,
Snx5, RT1-DMb, Vps51, Popdc2, Rack1, Nudt4, Slc4a1ap, Pacc1, Arhgap21, Edf1, Uqcrh, Eif5, Perp, Nptxr, Selenow, Ehd2, Psma5, Ptgr2, Txlnb, Slc2a4, Nsa2, Clpx, Tfrc, Gnpat, Psmb7,
Hsbp1, Hspb7, Ppp2ca, Prkar1a, Sparcl1, Msrb1, Hspe1, Eif2s2, Ndufs7, Phospho1, Pcsk6, Mrps35, Luc7l2, Hadhb, Tfb2m, Tnfsf12, Gbe1, Cfl1, Rangrf, Cpt1b, Cxcl12, Crat, Cavin1, Cdv3l1, Timm21,
Timm10, Qki, Pfdn5, Sesn1, Psmd2, Tmem14c, Rpl32, Rps19, Psme2, Agrn, Anapc5, Sparc, Sox18, Hp, Cidea, Grpel1, Gpihbp1, Mrpl45, Chpt1, Ckm, Kmt5a, Dnajc15, Alb, Csde1, Dph3,
Echs1, Mtfp1, Glul, Mxd4, Rps17, Babam2, Fyttd1, Btf3, G0s2, Vim, Selenof, Sh3bgr, Hadh, Cox5a, Lamtor2, Mrpl42, Mrpl41, Dars1, Ndufa10l1, Pdcd6ip, Rpl6, Rps8, Nap1l4, Ugp2, Acyp1,
Mcrip2, Habp4, Acadm, Sdhd, Ddx6, Penk, Atp5mc1, Cmc1, Rbis, Bckdhb, Snw1, Mrpl9, Myl3, Eef2, Cox17, Aldh6a1, Inpp5a, Tpm1, Atp5po, Manf, Snapin, Rps10, Tmod1, Dennd5a, Atp5mf,
Adprhl1, Sdhb, Acaa2, Nop53, Churc1, Apoo, Nudt3, Lmod2, Tpd52l1, Ppp1r18, Raly, Pts, Ndufb10, Pxmp2, Vdac2, Pgap6, Fhl2, Ndufb11, Ran, Commd9, Rps6, Coq9, Ltap1, Mrps30, Macrod1,
Ndufs2, Pcca, Dstn, Mrps7, Ndufv2, Tsc22d1, Aqp7, Fam162a, Swi5, Mkln1, Napa, Abcf1, Pyroxd2, Ndufs6, Palm2akap2, Mmp14, Mif, Wsb2, Rab12, Pde4dip, Cfap20, Ucp2, Atp5f1a, LOC100910973, Mrpl30,
Podxl, Plaat3, Park7, Tnni3, Kiaa1191, Rpl10, Rps15, Cops9, Plaa
